# ESAM

Organism: Homo sapiens
Source: Enrichr library LINCS L1000 CRISPR KO Consensus Sigs
Set type: genes differentially expressed after knockdown, knockout, mutation or overexpression of the named gene
Resource: https://maayanlab.cloud/sigcom-lincs/#/Download

Up-regulated or higher (247):
A2M, ABHD10, ACKR1, ACSL5, ACTG2, ADAMDEC1, ADCY3, ADGRG6, ADH1B, ADIRF, AKAP7, AKR7A2, AKT3, ALCAM, ALDH1A1, ALDH1A2, APOD, AQP1, ARHGAP6, ATF1, BMI1, C1R, C1S, C2CD5, C7,
CALD1, CBX7, CCDC47, CCL19, CCL21, CCNA2, CCNB1, CCNF, CD200, CD36, CD93, CDC7, CDKN3, CEP170, CETN2, CFD, CHN1, CHN2, CHPT1, CHRDL1, CLIC2, CNIH1, CNN1, CNN3, COL15A1,
COMMD8, COPS4, COX7B, CPA3, CPOX, CPVL, CSE1L, CTNNAL1, CXCL12, DCN, DCXR, DEFA6, DES, DIXDC1, DLGAP5, DLK1, DMBT1, DNAJA3, DPYD, DPYSL3, DRC9, DUT, EFNB2, ELOVL6, EMCN,
ENPP2, ESD, F13A1, FABP1, FABP4, FBLN1, FBN1, FGF13, FHL1, FKBP1B, FOXF1, FRZB, FSTL1, FUBP1, FZD6, GAS1, GIMAP6, GLB1L2, GLUD1, GNA11, GNG10, GNG11, GZMA, HADH, HAT1,
HBB, HEPH, HEY1, HHEX, HLA-DRA, HLTF, HMGB2, HOXC6, HS2ST1, IGF1, IGFBP5, IL33, ITGB3BP, KIF20A, LAMC1, LANCL1, LBR, LMO2, LMO4, LMOD1, LRRC40, LSM5, LUM, LXN, LYVE1,
LYZ, LZTFL1, MAD2L1, MAF, MAGEA3, MAGED1, MARCKS, METRN, MGP, MGST2, MIF, MMP12, MMRN1, MRPL40, MRTFB, MS4A4A, MYH11, NDN, NEK2, NFIB, NID1, NIPSNAP2, NPY, NR2F1, NR2F2,
NRN1, NTS, NUCKS1, NUP37, OLFM4, P2RY14, PAN2, PBX1, PDE2A, PDGFRL, PDLIM3, PKIA, PLA2G2A, PLAC8, PLAT, PLN, PLPP1, PLSCR4, PLTP, PNMA1, POLE2, PPA2, PPP2R3C, PPP3CA, PRDX2,
PRDX4, PRIM1, PRKD3, PRPS2, PTCH1, PTGIS, PTPRN2, PTTG1, PUDP, RAD23B, RANBP1, RARRES1, RBBP4, RBBP7, RBM3, RCN2, REG3A, REV3L, RNASE1, ROBO1, RPA3, RUFY3, S100P, SAP30, SCML1,
SEC23A, SELENOP, SERPINF1, SFRP1, SLC16A1, SLC24A3, SLC26A2, SLC37A4, SMC1A, SORBS1, SP3, SPARC, SPARCL1, SPOCK1, SRGN, SRPX, SSX2IP, STEAP1, STOM, SYT1, TBL1XR1, TBX3, TCN1, TFF1, TFF3,
TFPI, TGFBR2, THYN1, TIMM17B, TMEM106B, TMEM158, TMEM50B, TMX1, TOX3, TPPP3, TSNAX, TSPAN7, TSPYL5, TXNIP, UFL1, UQCR10, USP1, VBP1, VCAM1, XK, ZBTB18, ZCCHC14

Down-regulated or lower (247):
AAMDC, ABCC3, ABHD4, ABLIM1, ACTN4, ADGRE5, ADO, AGRN, AHNAK2, AICDA, ALDH2, ALDH3B1, ALDH3B2, AMDHD2, AMIGO2, AMOTL2, ANGPTL4, ANXA11, ANXA9, AOC1, AQP3, ARHGEF18, ARL4C, ASS1, ATF3,
AURKB, AUTS2, AZGP1, BCAM, BCL3, BLNK, BMP2, CA12, CALR, CAPG, CBS, CCL20, CCND3, CD37, CD55, CD9, CDA, CDKN1A, CHAC1, CHI3L1, CLIC3, CLIP2, CLNS1A, CLTB, CNPY3,
COL9A2, COXFA4L2, CPSF4, CRABP2, CRCT1, CRYAB, CSK, CST6, CTNND1, CTSA, CTSD, CTSZ, CXCL8, CYB5A, DDX21, DDX3Y, DEFB1, DHRS2, DNAJB2, DSP, EIF1AY, EIF3A, ELF3, ENAH, EPHA2,
EPS8L1, EPS8L2, ERBB3, EZR, FBN2, FBP1, FLG, FLRT3, FNDC3B, FOSL1, FOSL2, FOXD1, FTH1, FXYD5, FZD2, GAB2, GADD45A, GPRC5A, HLA-DQA1, HMOX1, HOMER3, HPCAL1, HSPA1A, HSPA6, HSPB8,
HTRA1, IER5, IFNAR1, IGF2R, IGLL1, IL32, INAVA, INHBA, INHBB, IPO13, ITGA3, ITGAM, ITPKB, KCNK12, KDM5D, KLF6, KLK10, KLK11, KLK5, KRT1, KRT14, KRT16, KRT7, LAMB3, LAT2,
LCN2, LGALS3BP, LSP1, LSR, LYPD1, LYPD3, MAGEA4, MAST4, MET, MGLL, MICAL1, MINK1, MLPH, MVP, MYBL1, MYC, MYH9, MYO10, MYO1B, MYOF, NDRG1, NECTIN2, NELL2, NPEPL1, NRG1,
NUCB1, NVL, OLFML2A, OSBPL3, PBX3, PDZK1IP1, PECR, PERP, PFKP, PGGHG, PHLDA2, PIEZO1, PIEZO2, PIK3CD, PKM, PLAAT3, PLAUR, PLOD3, POLD4, PON3, PPDPF, PPP1R13L, PSMF1, PTK2B, PTPRE,
PXDN, PXN, RAB11FIP1, RBCK1, RETREG1, RFTN1, RGCC, RGS3, RHBDF1, RHCG, RHOD, RND3, RRS1, RUNX3, S100A11, S100A2, SCNN1A, SDC4, SEL1L3, SERPINB2, SFN, SH3BGRL3, SHB, SLC12A7, SLC2A6,
SLC34A2, SLC38A1, SLC67A1, SLC7A5, SLPI, SORL1, SPOCK2, SPRED2, SQSTM1, SSBP2, STC2, STK10, STK38, SUPT5H, SWAP70, TACSTD2, TALDO1, TCIRG1, TCTA, TFRC, TGFA, TGFB1, TIMM22, TIMP2, TLN1,
TM4SF1, TNFRSF12A, TNFRSF1A, TNIP1, TP53, TP53I3, TRAPPC6A, TRIM16, TRIO, TRIP6, TUBA4A, TUFT1, TXNRD1, UCHL1, UCP2, UPP1, VEGFA, VNN1, ZFP36, ZIC1, ZMAT3, ZYX
